# NDUFS4

Organism: Homo sapiens
Source: Harmonizome dataset LINCS L1000 CMAP CRISPR Knockout Consensus Signatures
Set type: gene perturbation
Association: gene-gene associations by differential expression of gene A following perturbation of gene B
Measurement: gene expression by L1000 assay

NADH dehydrogenase (ubiquinone) Fe-S protein 4, 18kDa (NADH-coenzyme Q reductase). This gene encodes an accessory subunit of the mitochondrial membrane respiratory chain NADH dehydrogenase (Complex I), or NADH:ubiquinone oxidoreductase, the first multi-subunit enzyme complex of the mitochondrial respiratory chain. Complex I plays a vital role in cellular ATP production, the primary source of energy for many crucial processes in living cells. It removes electrons from NADH and passes them by a series of different protein-coupled redox centers to the electron acceptor ubiquinone. In well-coupled mitochondria, the electron flux leads to ATP generation via the building of a proton gradient across the inner membrane. Complex I is composed of at least 41 subunits, of which 7 are encoded by the mitochondrial genome and the remainder by nuclear genes. [provided by RefSeq, Jul 2008] (NCBI Entrez Gene Database, 4724)

Increased expression (249):
CASP10, MAGEA3, SORD, ZNF589, WASHC4, HSPB8, KYNU, ADI1, RPS4Y1, NPY1R, COL11A1, LY96, SCGB1D2, DUSP3, CX3CR1, AGT, EIF1AY, NRCAM, DKK1, HHEX, MME, ADGRG6, PLAAT3, CEACAM6, ABAT,
FBP1, S100P, DPYSL3, LUM, CYBB, NNMT, ITPRID2, VNN1, SCGB2A2, NID1, BGN, KCNJ16, ALCAM, COL5A2, SGK1, BIN1, SCRG1, MAFB, ACTC1, MTCL1, IRS2, CES1, KDM5D, ZBTB20, MAOA,
ARMCX6, NAV2, EEF1A2, CRYAB, ZBTB18, GBP1, KDM5A, RAMP1, COL1A2, SERPINA1, ABHD6, GSPT2, NTRK2, HAL, GULP1, TFF3, TFPI, MAGEA12, ECM1, KMO, GPM6B, RBM47, RNASET2, GBP2, HTATIP2,
ORM1, TSPO, FST, KLK10, TCIRG1, SLC75A1, STEAP1, GFAP, APOH, MYBPC1, MS4A6A, LMO3, COL6A1, BCHE, SH3TC1, TMEM176B, ACBD3, CDK5RAP3, ALDH2, SLC7A5, ALOX5, PGGHG, IRF7, AMIGO2, HAMP,
VDAC1, SCGB2A1, CAPN3, DCLK1, VSIG4, TM4SF4, S100A12, FPR1, DEPP1, SPR, AZGP1, SUV39H1, KRT18, CBS, HGD, COL5A1, TM4SF1, SCN3A, CYB5A, MCCC2, RHOB, UGT2B28, HABP2, SSX1, VCL,
HBB, PDGFRA, CYBA, GALNT7, DNAJB4, COXFA4, DMD, CP, TAGLN, HGF, CTSZ, TLR4, PMP2, DCN, LIMCH1, IGFBP1, TFF1, SERINC5, RPS27L, TNFSF13, SLN, P3H2, JPT1, RCBTB2, SLC47A1,
NCF1C, PLA1A, PFDN4, PLS3, OFD1, TBC1D9, ARMCX3, CRP, CCL18, ACOT9, EFNA1, APLNR, ANXA10, AHSG, ETS1, GPX1, MEF2C, ASPN, FGB, AP2A2, PCDH9, EDN1, SLC15A2, AKAP7, GOLGA8H,
SLC17A3, ABLIM1, CYP1A2, FAM193A, CISH, GRK5, AMOTL2, TMEM176A, COL14A1, CAV1, CSGALNACT1, PPP1R16B, LRRN3, VAMP8, PDE8B, SLC2A6, TSPAN8, DDX3Y, LCAT, DNAJC12, IGF1, CDKN1A, LPAR6, PSMB10, RELB,
LST1, F13A1, HK2, NCOR2, GREB1, SAT1, RBM34, TGFBI, PPA1, PFKP, CRHBP, ITGA5, ZBTB16, TALDO1, CTSB, GAD1, NLRP2, NAT1, GRP, FABP7, MS4A4A, UBR4, CLEC2B, KRT15, POLR2A,
UXT, MYH11, CHFR, DNAJC15, C4BPA, FILIP1L, LSM1, QDPR, MITF, ITPK1, MSX1, IL6ST, NEBL, PXDC1, SURF1, C4BPB, PIGG, KCNAB1, SYNRG, CCR2, PRAME, PCDH17, ISG15, IL13RA2

Decreased expression (250):
CRABP2, NFKBIE, TSPYL5, PITPNC1, PTGS2, PDZD2, SST, SFRP1, SPON1, CA12, PLAT, CXCL1, SLC38A1, NVL, CA2, RARRES1, CCL5, SDC2, MMP9, HAT1, ADAMDEC1, WT1, ALDH1A3, CDCA4, CAB39,
SGCE, EMX2, CD59, SNAP25, ASAP2, BTG3, GREM1, NT5DC2, ASPH, TARBP1, EHF, TLCD3A, SLC44A4, H1-2, TRIB2, ZNF91, SPRY2, SPRY4, CLDN8, VIM, INPP5A, XIC, LITAF, NFE2L2, CXADR,
PEG10, CD74, STK10, IFITM2, PROM1, SERPINI1, SCG5, IDI1, IKZF1, FRS2, CXCL12, LMAN1, SOWAHC, SYBU, EREG, SYPL1, DERL1, TAC1, BCAT1, ENPP2, SPRY1, DSP, PIK3C2B, DAXX, PLCB1,
RNPS1, MAPKAPK5, RASGRP1, TUBA1A, FZD6, IFITM3, LYRM2, SELENOP, CAST, S100A14, AKR1B1, TLE4, SLC48A1, CLCA1, IFITM1, ENO2, TCTA, OAT, COG7, SERPINH1, RFC2, PRDX2, TXNIP, MEIS1, MMP10,
ZKSCAN1, VASH2, GOLT1B, DCAF10, PAK1, CREB1, GALNT12, SLC5A6, SUPV3L1, CLCA4, FOXO4, GCG, EXOC5, CCDC92, PCK1, MREG, SLC26A2, TNFAIP3, ARHGAP44, CD58, PEX2, FOXD1, TOX, MECOM, CREB3L1,
AUTS2, CNN3, GMNN, KCNK1, MAPK13, VLDLR, MAGT1, PBX3, SQLE, CHST2, SMARCA2, TMOD3, SMAD7, RGCC, GTF2I, AMPD3, TPBG, SCARB2, PTP4A1, TGFA, MUC16, WIF1, TUSC3, FAM234B, DUSP2,
REG3A, TNFRSF21, ADAM10, LSR, SRI, GARS1, FKBP1A, DHRS3, PLAGL1, MAGOH, PRMT1, HP1BP3, ITGA6, AZIN1, ARHGEF9, BSG, DHRS11, ITM2C, OSMR, ADH5, CHGA, CHMP1B, HOXC10, KLHL27, DEK,
DSCC1, CNIH3, LAMP3, CA11, ISG20L2, TAF9B, H1-0, GLTP, LAPTM4B, MBL2, ELOC, IL1A, CACNA1A, STK17A, SPATS2, RBM3, CEP70, PTK7, PRR7, SPRED2, BEX1, PIN1, CMAHP, GUCA2A, H2AC25,
YEATS4, IVNS1ABP, MSMO1, IKZF5, HIP1, DCK, NDUFA10, DEGS1, FBN2, RCAN2, E2F2, GNA13, SEPTIN10, FBXO3, DBP, PLCG2, CRLF1, ZNF395, PEG3, FGF9, LIMK2, ELOVL2, C8orf33, HERPUD1, RCAN1,
TTC9, HSPA13, SV2C, DNAJB6, SPARCL1, FAM3C, TMED7, REG1B, MRS2, PRKAR2B, NPTN, TPM4, SVIL, ARPP19, TES, POLE2, KHDRBS3, HACD3, PIGC, GMCL1, ZNF652, ERMP1, B3GALNT1, ZNF394, HSPA5

Link: https://ncbi.nlm.nih.gov/gene/4724
